# LJP006 HA1E 24H-mitoxantrone-1.11

Organism: Homo sapiens
Source: Enrichr library LINCS L1000 Chem Pert
Set type: genes differentially expressed after treatment with a drug or compound
Resource: https://clue.io/

Up-regulated or higher (202):
ABCA1, ABCB6, ABCG1, ABHD4, ACSL5, ADAMDEC1, ADH1B, AKAP8L, ALDH3A2, ANGPTL2, ANKRA2, APLP2, AQP3, AREG, ATF3, BAMBI, BCL11A, BCL6, BHLHE41, BLCAP, BLNK, BTG2, BTG3, CBR3, CCL18,
CCL4, CCND2, CD44, CD55, CDC50B, CDKN1A, CEACAM6, CEBPB, CELF2, CES1, CFB, CLCA2, CLEC2B, CLU, COL4A6, CPE, CRABP1, CRYBG1, CSRNP2, CSTA, CTSK, CXADR, CXCL10, CXCL11, CXCL13,
CXCL9, CXCR4, DCLK1, DDB2, DDR1, DDX3Y, DGKA, DSP, DST, DTX4, DUSP14, DUSP4, DUSP6, EGR2, EIF1AY, EPS8, ETS2, ETV5, FABP4, FAS, FDXR, FOXO4, FXYD3, GABRE, GADD45A,
GALE, GDF15, GEM, GLUL, GPC1, GPR37, GSDMB, GSTT1, H2AC6, H2BC12, H2BC12L, H2BC21, H2BC5, HCAR3, HECA, HLA-A, HLA-B, HLA-C, HLA-DQA1, HLA-DQB1, HLA-F, HLA-G, HNMT, HOXD1, HSD11B1,
IER5, IFI27, IGF1R, IGFBP2, IL13RA1, IL13RA2, IL1B, INPP1, IRF1, IRS2, ISG20, JAG1, KCNJ2, KDM5D, KLF4, KLF5, KRT14, KRT17, KRT5, KRT6A, KRT6B, LAMP2, LRPAP1, LYPD3, MAF,
MAFF, MAOA, MCOLN1, MMP12, MS4A4A, MTSS1, N4BP2L1, NCF2, NDP, NR4A2, NT5E, OSR2, P4HTM, PCDH17, PEG3, PER2, PERP, PHLDA2, PIK3R3, PLA2G4A, PLAAT4, PMAIP1, PMP22, PPL, PPM1D,
PRKAR2B, PSD3, PTGER4, PTGS2, PTHLH, PTN, PTPRE, RALGDS, RGS16, RUNX3, S100A8, S100A9, SAT1, SCPEP1, SELENOP, SERPINB3, SERPINB5, SESN1, SFN, SLC6A8, SNAI2, SOD2, SP110, SPRY1, SPRY2,
ST18, STAT1, STOM, TAP1, TENT5A, TFAP2A, TFAP2B, TFAP2C, TGFA, THAP10, TIGAR, TIMP1, TLR4, TMEM158, TP63, TRAF3IP2, TRD, TRDV3, TRIM2, TRIM22, TRIM29, TSPYL2, TWIST1, TXNL4B, UBE3B,
VWA5A, ZMAT3

Down-regulated or lower (113):
ANXA1 DLGAP5 GRB14 CEP170 HOXA10 RDH11 PEBP1 HNRNPDL QPRT TBC1D4 POLE2 RIOX2 TRAPPC3 PDLIM5 TPX2 PAX8 MOK SRP72 ABL1 ITGB1BP1 NAP1L1 XPOT RTN3 CCNF TGM2
CUX1 PODXL SMARCC1 GNB1 NEK7 DDHD2 DNM1 KDELR3 ENO1 PYCR1 EPRS1 INSIG1 CDH2 AP2B1 ECPAS FAM171A1 AHNAK MRPL12 PBK COL5A1 LSS TPM1 VCAM1 FLNB MGLL
ALDH1A1 SORD PDZK1 HMGCS1 HNRNPA2B1 AURKA UGCG AMD1 CCL2 TNFAIP2 LSM6 HNRNPD CNN3 BIN1 CCT6A KNG1 GLIPR1 CENPF IARS2 GATM PLK1 ATP6V1D UCHL1 TAF15 SNX6
PSPH NR2F2 SUMO3 FABP1 PSMG1 LRBA PAH CSTB ABCE1 MKI67 SFRP1 IL6ST PAICS LOX DLC1 CAPZA2 SLIT2 EPHB2 TGFBR2 NME4 FADS1 ANXA7 FXYD2 KLF6 CCNA2
AK4 SEPTIN11 XIST ANXA6 RGS4 PUDP ALCAM FN1 ELAVL1 EGF EVL TBL1XR1 CENPA
